Gene set: acetylsalicylic acid-6964
Species: Homo sapiens
Database: Harmonizome dataset CMAP Signatures of Differentially Expressed Genes for Small Molecules
Set type: small molecule perturbation
Association: gene-small molecule associations by differential expression of gene following small molecule perturbation
Measurement: gene expression by microarray

Increased expression (96):
AAGAB ACSL4 AGMAT AGRN ANGPTL7 ANXA2P3 ARHGAP32 BCAM BIN1 BMERB1 C22orf46P CACFD1 CACNA1I CCPG1 COL4A5 CPNE7 DDR1-DT ELOVL4 F3 FAM131A FBXL2 FGF4 FLJ11292 FN1 FUT4
GHRHR GNA14 GOSR2 HES2 HLA-DPA1 HPS1 IFT54 IQSEC2 IRF6 JAKMIP2 KIF13B KLHL25 LAMB3 LHX1 LINC01587 LRRC14 LST1 LTBP4 MAP4 MBD1 MLANA MRTFA MTM1 MYL10 NIPAL2
NMT2 NPFFR1 NR2F1 OGFR OPTN OR2H2 PAX8 PCGF2 PELI1 PHC1 PIP5K1C PKNOX1 PLCG1 PPM1F PSAT1 PTPRE QKI RARA RGS2 RHBG RNF2 RNF24 RPL7 RRBP1 RSL1D1
RTEL1 SH3BP2 SOCS1 SOX13 SPRR1A SREBF2 STX1A TBX19 TK2 TMOD1 TNFAIP1 TNS2 TRAPPC14 UAP1L1 UPK2 USF2 WSCD1 ZER1 ZFHX4 ZNF16 ZNF571

Decreased expression (99):
ZNF211, FIRRM, TMEM51, LIN7B, ABCC4, ALDH1B1, CCDC85C, GLTP, ZNF668, HYAL2, RAB4B, TSPAN1, JMJD4, SH2B3, KCTD15, H2AC11, SPRYD7, STARD5, LRP3, CCDC25, GTF2I, BTF3P12, PPP1R3C, RNF25, FUT1,
CEP131, ZBTB3, B3GNT2, CORO2A, ZNHIT2, PLA2G15, CPAP, INF2, RNF170, SLC27A6, DYNC2H1, ZNF787, ZNF253, SPIDR, TRIM25, EDEM2, MPST, H1-3, GTF2A1, SNIP1, TAF13, MRNIP, EAF2, PLEK2, FOSL1,
UNC119, NDE1, TRAPPC6A, ABHD18, BMAL2, HCFC2, THAP4, GPRASP3, LINC00115, C21orf91, NECAP2, TSPYL2, RFTN1, NRBF2, VPS26C, BCKDHA, BPHL, MEIS1, MACO1, CCNT1, F8, DHRS11, KRABD4, HMGB3P1, RECQL4,
RPL13P5, KIAA0232, SLC25A23, TGFBRAP1, CISH, ADAM15, EDC3, ZNF280D, PCYT2, AXIN1, NR1H2, MBTPS2, RBM41, GAN, THOP1, GNA13, IREB2, FSD1, TRAPPC13, NOTCH1, POLI, FKBP10, SOX3, TMEM131L
